Positive regulators of the HH pathway in NIH 3T3, Sonic hedgehog protein (mouse) 25 nM
Mus musculus, BioGRID ORCS

From the paper: "we treated cells with a high, saturating concentration of the ligand Sonic Hedgehog (HiSHH) and used Fluorescence Activated Cell Sorting (FACS) to collect poor responders, those with the lowest 10% of GLI-GFP fluorescence"

Cells: NIH 3T3 (Embryonic Fibroblast Cell Line)
Setup: Ligand Exposure, 24 Hours, Sonic hedgehog protein (mouse) 25 nM
Phenotype: protein/peptide accumulation
Library: Targeted lipid-related genes library (Rohatgi, 2019) (CRISPRn, knockout, Cas9)
Format: Pool, phenotype screen
Genes scored: 1239
Analysis: MaGeCK
Hit criterion: Score.1 (p-Value) < 0.1
Study: Kinnebrew M (2019), PMID 31657721

Hits (190):
- Smo: p-Value 3.44e-06
- Prmt1: p-Value 3.44e-06
- Inpp5e: p-Value 3.44e-06
- Grk2: p-Value 3.44e-06
- Crebbp: p-Value 3.44e-06
- Med4: p-Value 3.44e-06
- Dhcr24: p-Value 3.44e-06
- Mtmr3: p-Value 3.44e-06
- Sc5d: p-Value 3.44e-06
- Srebf2: p-Value 3.44e-06
- Dhcr7: p-Value 3.44e-06
- Sqle: p-Value 3.44e-06
- Hnrnpll: p-Value 1.03e-05
- Plcb3: p-Value 1.72e-05
- Carm1: p-Value 2.41e-05
- Hsd17b7: p-Value 3.1e-05
- Hdac3: p-Value 3.78e-05
- Icmt (isoprenylcysteine carboxyl methyltransferase): p-Value 4.47e-05
- Msmo1: p-Value 0.000162
- Stt3b (STT3, subunit of the oligosaccharyltransferase complex, homolog B (S. cerevisiae)): p-Value 0.000196
- Rce1: p-Value 0.000361
- Zdhhc8: p-Value 0.000437
- Ran: p-Value 0.000471
- Pggt1b: p-Value 0.000547
- Arf3: p-Value 0.0011
- Pcyt1a: p-Value 0.0011
- Ebp: p-Value 0.0012
- Degs2: p-Value 0.00124
- Aldh3b3: p-Value 0.00126
- Lss: p-Value 0.00146
- Pibf1: p-Value 0.00225
- Dagla: p-Value 0.00296
- Hibch: p-Value 0.00307
- Furin: p-Value 0.0034
- Sin3a: p-Value 0.0034
- Acat1: p-Value 0.00348
- Ncor1: p-Value 0.00357
- Scd1: p-Value 0.00398
- Psat1: p-Value 0.00425
- Dad1 (defender against cell death 1): p-Value 0.00446
- Tbl1x: p-Value 0.00666
- Kdsr: p-Value 0.00666
- B4galt2: p-Value 0.00732
- Adipor1: p-Value 0.00733
- Nr2f2: p-Value 0.00776
- Dnaja1: p-Value 0.00816
- Nsdhl: p-Value 0.00817
- Kpnb1: p-Value 0.00989
- Ncor2: p-Value 0.0101
- Plcxd2: p-Value 0.0102
- Bdh1: p-Value 0.0109
- B3gnt5: p-Value 0.011
- Ttpa: p-Value 0.011
- Scgb1b2: p-Value 0.0111
- Plscr4: p-Value 0.0113
- Prmt7: p-Value 0.013
- Smpd4: p-Value 0.013
- Rbm14 (RNA binding motif protein 14): p-Value 0.0141
- Tbl1xr1: p-Value 0.015
- Prmt6: p-Value 0.0152
- Fntb: p-Value 0.0155
- Ldlr: p-Value 0.0157
- Mtmr6: p-Value 0.017
- Galc: p-Value 0.0177
- Acsm3: p-Value 0.0177
- Vldlr (very low density lipoprotein receptor): p-Value 0.0191
- St3gal3: p-Value 0.0193
- Slc37a2 (solute carrier family 37 (glycerol-3-phosphate transporter), member 2): p-Value 0.0206
- Hexb: p-Value 0.0207
- Far1: p-Value 0.0215
- Tecr: p-Value 0.0225
- Mtmr4: p-Value 0.0225
- Cyp2j13: p-Value 0.0225
- Ptgs1: p-Value 0.0229
- Osbpl10: p-Value 0.0233
- Ptges2: p-Value 0.0259
- Plin2: p-Value 0.026
- Hdlbp (high density lipoprotein (HDL) binding protein): p-Value 0.0263
- A4galt: p-Value 0.027
- Rab4a: p-Value 0.027
- Crabp1: p-Value 0.0271
- St6galnac5: p-Value 0.0271
- Lypla1: p-Value 0.0281
- Coq2: p-Value 0.0296
- Vac14: p-Value 0.0296
- Lsr: p-Value 0.0297
- Zdhhc3: p-Value 0.031
- Pdhx: p-Value 0.031
- Cyp4a14: p-Value 0.0325
- Acadm: p-Value 0.0339
- Cpne1: p-Value 0.0349
- Plpp4 (phospholipid phosphatase 4): p-Value 0.0355
- Pitpnm1: p-Value 0.0415
- Phyhip: p-Value 0.0454
- Esyt2: p-Value 0.0463
- Asah1: p-Value 0.0473
- Apon: p-Value 0.0479
- Ugt8a: p-Value 0.048
- Cpt2: p-Value 0.048
- Dlat: p-Value 0.0483
- Phospho1: p-Value 0.0483
- Plaa: p-Value 0.0486
- Impa2 (inositol monophosphatase 2): p-Value 0.0491
- Fabp12: p-Value 0.0491
- Tm7sf2: p-Value 0.0491
- Pcsk5: p-Value 0.0491
- Cyp2j5: p-Value 0.0492
- Ppargc1b: p-Value 0.0492
- Inpp5b: p-Value 0.0492
- Acbd7: p-Value 0.0493
- Pnlip: p-Value 0.0493
- Cga: p-Value 0.0494
- Pip4p2: p-Value 0.0495
- Lbr: p-Value 0.0496
- Smpd1: p-Value 0.0497
- Egln3: p-Value 0.0501
- Lrp5 (low density lipoprotein receptor-related protein 5): p-Value 0.0501
- A2m: p-Value 0.0501
- Acacb: p-Value 0.0501
- Lipf: p-Value 0.0512
- Gnpat: p-Value 0.052
- Leprot: p-Value 0.0537
- Cers4: p-Value 0.0537
- Esr2: p-Value 0.0537
- Lrp8: p-Value 0.0542
- Stard4: p-Value 0.0543
- Tnr: p-Value 0.0545
- Far2: p-Value 0.0545
- Alg1: p-Value 0.0545
- Osbpl11: p-Value 0.0555
- Olr1: p-Value 0.0555
- Mtmr14: p-Value 0.0565
- Elovl5: p-Value 0.0573
- Sorl1 (sortilin-related receptor, LDLR class A repeats-containing): p-Value 0.0573
- Srd5a2: p-Value 0.0573
- Nrip1: p-Value 0.0577
- Scp2: p-Value 0.0577
- Hexd: p-Value 0.0577
- Rxra: p-Value 0.06
- Apol9b: p-Value 0.0601
- Eci1: p-Value 0.0601
- Apoe: p-Value 0.0601
- Gpcpd1: p-Value 0.0621
- Zdhhc15: p-Value 0.0638
- Gpd1l: p-Value 0.0638
- Nr1h4 (nuclear receptor subfamily 1, group H, member 4): p-Value 0.064
- Pld2: p-Value 0.0655
- Sra1: p-Value 0.0671
- Arsi: p-Value 0.0681
- Ang: p-Value 0.0681
- Cyp2c29: p-Value 0.0703
- Inpp5j (inositol polyphosphate 5-phosphatase J): p-Value 0.0703
- Osbp: p-Value 0.0703
- Cbr4 (carbonyl reductase 4): p-Value 0.0711
- Fads3 (fatty acid desaturase 3): p-Value 0.0717
- Ch25h: p-Value 0.0732
- Rftn1: p-Value 0.0733
- Rad54l2: p-Value 0.0739
- Aldh7a1: p-Value 0.0756
- Gdf1: p-Value 0.0756
- Acad11: p-Value 0.0756
- Ddost: p-Value 0.0756
- B4galt4: p-Value 0.0763
- Plaat3: p-Value 0.0772
- Atp8b1: p-Value 0.079
- Mboat2: p-Value 0.0821
- St3gal4: p-Value 0.0829
- Cyb5r3: p-Value 0.0841
- Stard8 (StAR related lipid transfer domain containing 8): p-Value 0.0847
- Lipg: p-Value 0.0848
- Pla2g1b (phospholipase A2, group IB, pancreas): p-Value 0.0853
- Apoc2: p-Value 0.0873
- Akr1cl (aldo-keto reductase family 1, member C-like): p-Value 0.0873
- Cyp7b1: p-Value 0.0883
- Inpp1: p-Value 0.0901
- Cptp: p-Value 0.0954
- Cyp4f15 (cytochrome P450, family 4, subfamily f, polypeptide 15): p-Value 0.0956
- Mvd: p-Value 0.0956
- Naa20: p-Value 0.0956
- Cyp2d10: p-Value 0.0956
- Rdh12: p-Value 0.0956
- Acbd4 (acyl-Coenzyme A binding domain containing 4): p-Value 0.0956
- Ncf1: p-Value 0.0956
- Pigv: p-Value 0.0957
- Cpne7: p-Value 0.0959
- Nudt11: p-Value 0.0959
- Slc27a4: p-Value 0.0975
- B3galt2: p-Value 0.0982
- Lipc: p-Value 0.0982
- Dbi: p-Value 0.0993
